Organism: Homo sapiens
Source: Harmonizome dataset LINCS L1000 CMAP Signatures of Differentially Expressed Genes for Small Molecules
Set type: small molecule perturbation
Association: gene-small molecule associations by differential expression of gene following small molecule perturbation
Measurement: gene expression by L1000 assay

Increased expression (51):
1060P11.3, ADIRF, AKR1C1, AKR1C2, AKR1C3, AMOTL2, BEX3, BHLHE41, CAMLG, CCDC92, COL11A1, CPT1A, CRIP1, CRISP3, DAAM2, DNAJC6, DUSP6, DYNLT3, ENPP2, FAM171A1, GAS6, HMOX1, IDS, IRS1, LDOC1,
LEPROT, LTBP2, MSLN, MUC5B, NPC2, NQO1, PBXIP1, PDGFC, PGGHG, PNMA1, PRAF2, PXDN, RBM3, SCG5, SERPINI1, SHC1, SLC7A11, SPINK1, SULT1C2, TNS3, TPP1, TSC22D3, TSKU, UCHL1, VCAM1,
WDTC1

Decreased expression (52):
AGPAT5, ELOVL2, SERPINB2, LRRN3, PLK1, AZGP1, RPS11, PROM1, FABP5, PELI1, ALOX15B, RPS6KA1, PNO1, SERHL2, TFRC, BDH1, PDLIM1, RFC2, PNP, DBI, GPM6A, FABP7, EPHA3, S100A7, RNASET2,
SRPX, MALL, OPHN1, HLA-DQA1, GYPC, TENT5A, TMEM123, FKSG49, CEACAM1, PLAC8, DDIT4, DNAH3, SCD5, NFIB, PTPRZ1, IL1RN, TCL1A, NES, ATP1B1, UGT2B28, EIF5A, S100A10, CCL2, PLTP, NR1H2,
COTL1, IGFBP3

Gene set: BRD-A25736793_everolimus_HCC515_24_h_3.33_um
